Gene list: Danirixin
Species: Homo sapiens
Database: Enrichr library LINCS L1000 Chem Pert Consensus Sigs
Set type: genes differentially expressed after treatment with a drug or compound
Resource: https://maayanlab.cloud/sigcom-lincs/#/Download

Up-regulated or higher (248):
GLTP, ANOS1, PSMD5, LPP, SLC35A3, MAN1C1, CORO1A, IL1A, NPR3, CLTA, EIF1AY, ZKSCAN1, GNA11, MT1E, TNFAIP8, KLHL9, FGFR1, ALDH2, STXBP6, ADA2, CD55, CD8A, WDR70, PNISR, ADRB2,
FNDC3B, KAT6B, HMGA1, TARP, CASP3, CD83, FAM107A, TPD52, PDGFRA, SNCAIP, PLPP3, NCAPD3, SORBS2, CXCL11, CENPU, SGMS1, BST2, MT1G, KIF5C, PGAM1, AUTS2, SCNN1A, IL32, PLEKHM1, SYNRG,
ST6GAL1, TRAF3IP2, MECOM, IL11RA, ANO1, PHACTR2, COX7A1, MT1H, JUND, PTPRCAP, MT1F, F3, ACP6, LRRN3, GCH1, RASIP1, RAB11FIP1, MKNK1, EIF5A, SCGB1D2, RPS4Y1, LIMA1, CEP57, GALNT6, PPP2R1B,
LITAF, FOSL1, ARMCX2, LCN2, COMP, GZMB, IFI27, PCNA, MEST, CST7, C4BPB, PLAC8, GOLM1, SMAD1, CCN1, OLFML1, SWAP70, DHRS2, COL9A2, TMEM100, TFF3, PLEKHA1, FBP1, IER2, IKBKE,
BTN3A1, SPRR1B, ISLR, GADD45G, CD38, DDX3Y, AMPD3, LTB, IER3, DEPTOR, UBE3C, SQSTM1, SLC43A3, SLC15A2, LAPTM5, TOX, CTSW, ATP9A, PXDN, KIF3B, COTL1, GPC3, NFIC, BCL11A, VPS72,
CDKN1C, GZMK, COG5, BHMT2, KRT7, ITM2A, ADGRG1, CCND2, VPS28, ASH2L, ALCAM, SCGB2A1, FAM3C, OSBPL10, GRIA2, MFAP2, PSMB8, CD81, CXCL9, OXCT1, MMP1, RBBP7, AHCYL1, TMEM165, MPPED2,
CYTL1, MSX1, CCNB1, TXNIP, MT1X, SERPINE2, EPB41L4B, EMX2, CD53, PJA1, TRH, MT2A, DSE, NMU, ADA, PLTP, SAT1, SPCS3, TNIP1, ABLIM1, ECHDC3, SERPINB9, SULT1C2, CAAP1, MMP2,
ACO1, SORL1, STAP1, DLK1, KDM5D, PEG3, ESR1, LAMC2, PTPRN2, C7, MLXIP, SYT17, PIP4K2A, CD8B, WASHC5, CYBA, TNFAIP3, CD40, PLPBP, ASCL1, IFITM2, TACC1, GAL, PIM1, ATP6V0E2,
BCAT1, SOX17, ZFP36, TPST2, TLE1, UCP2, MMP12, CCL4, NXN, RARRES2, PHF11, MPZL2, SLC7A5, WFDC2, GNLY, PSMD11, S100A2, CCL5, PITRM1, GOT2, RRM1, ATP6V0A4, FOXO3, GADD45B, PITPNC1,
RNF125, HOMER2, LCK, IFITM3, PODXL, SOBP, GNAS, RUFY3, HCLS1, CXCL10, LRIG1, ZNF652, TRAF1, SERPING1, CHIT1, RFTN1, CCNC, DHDDS, PTGIS, CAPN2, PRF1, EIF2D, MT1HL1

Down-regulated or lower (238):
REG1A, AQP1, NLGN4X, STC1, FN1, NRGN, CPVL, REEP1, SNCG, FXYD2, COL5A2, TGM2, SLC3A1, AHR, FCN1, MCTP1, CEBPG, MAGED1, NPY1R, NCKAP1, HSD17B11, GABRP, FAS, NUDT11, GUCY1A1,
GNG11, SELENOW, PCOLCE2, POSTN, FKBP10, TGFA, KRT81, CLC, CD36, IFRD1, FOSL2, ANXA13, ALDH3B1, FCGR2C, CHN2, UCHL1, SGPP1, TPPP3, ABCC3, BEX1, SCO2, F13A1, CHD1, TFPI2, TSPAN4,
ZNF395, FCER1A, PKM, PIK3CA, ELOVL4, CALD1, EIF5, BCL3, CXCL8, MINPP1, EAPP, ADGRG6, TRIB2, C5AR1, KCNJ8, FGG, PF4, CRISP3, MLLT11, LOX, NACC2, DYRK3, GSPT2, SNAI2, SERPINA1,
SLC17A3, PGF, STARD13, PLBD1, DRC9, SLCO4C1, CHN1, CAST, FGL2, NEU1, TPTE, STEAP1, DPYSL2, MBOAT7, IL6ST, BID, SDC2, CSK, CDH6, AKR1C3, ANPEP, NUDCD3, TP53I3, DKK3, F5,
FCGR2B, TNFAIP6, LY96, ATF4, HCFC1R1, TM2D3, RNF103, EHD3, DKK1, ZYX, DDX3X, CHSY1, PPP3CA, UGDH, TUBA1A, ACTG2, SYNM, PTPN13, ELF5, ATP5ME, CA12, CD44, SIRPA, LGALS2, CXCR4,
AP1S2, SLC5A6, PPBP, EREG, MNDA, CDH2, CRIP2, IRS2, ITGA4, NETO2, SLC6A15, RASA1, HIC2, VCPKMT, WDR7, PEX11A, DHRS9, ANG, FABP7, CLEC7A, GADD45A, KCNJ2, IVNS1ABP, KDM3A, GRWD1,
DAPK1, CRYM, LGALS4, LAMA3, CCNG2, ARHGAP29, EPHA3, GUCY1B1, ACTA2, FGF13, LSM5, SMC1A, ATP2B1, GALE, LTBP1, UBE2B, RASSF2, CD14, MSRB1, ANXA4, NEFM, ZBTB18, DDX42, DPYD, AHNAK,
SMPDL3A, COXFA4, CLDN1, TUBA4A, S100A12, SPP1, AHNAK2, PLPP1, CYP1B1, SEC23A, PDGFC, TRIM29, DPY19L1, GALNT14, MAFB, POLR2I, HSPA1A, ABCB6, CBX3, FAP, SYT1, SNCA, TIMM17B, PDZK1IP1, ABCC5,
NRP1, HSPA2, AREG, TM4SF4, PELI2, HILPDA, CXCL2, AK5, HOOK2, TGM3, RARRES1, ARHGEF3, PMM2, PDZK1, PIN1, HMOX1, BLVRB, ENPEP, PPP1R3C, FKBP3, CXCL3, ANGPTL4, SUV39H1, CHST2, YPEL5,
HOXC6, PNMA2, SLC24A3, KCNE4, VCAN, FABP4, PLK2, THY1, KDM6A, CRYAB, PFKL, TIMM22, RCN2
